# LJP006 MCF10A 24H-withaferin-a-10

Organism: Homo sapiens
Source: Enrichr library LINCS L1000 Chem Pert
Set type: genes differentially expressed after treatment with a drug or compound
Resource: https://clue.io/

Up-regulated or higher (125):
F13A1, EZR, ATF3, FEZ1, CHAC1, CIRBP, RRAS, PLAAT3, PMAIP1, HBEGF, MFAP2, EDN3, DNAJB1, FTH1, RHOB, LCN2, BAG3, SRGN, CRYAB, PPP1R15A, EGLN3, IGKV1-5, KCTD5, MXRA7, GARS1,
RGS1, JCHAIN, DNAJB2, CILP, ACAT2, CADM1, GADD45B, CALB1, RABGAP1L, G0S2, GPRC5A, AGR2, PPARD, VAMP8, DHRS9, SOX4, SQLE, WIF1, SLC2A10, HMGCS1, DNAJB9, CKB, IGLJ3, IFI30, XBP1,
MTSS1, IGL, H2BC12, GPX3, PTN, PCK2, NGRN, TMEM45A, H2BC12L, RAC2, SFN, FADS1, NUPR1, H2BC9, BLNK, DUSP5, JUNB, ACTC1, FHL1, ALDH2, VEGFA, HERPUD1, VWA5A, HLA-DQA1, IER5,
SERPINF1, NCF2, STC1, ELN, RGS2, CLIC3, TPSAB1, MMP1, FZD7, ST3GAL5, SEL1L3, HSPA6, ASNS, ZNF423, PPBP, CTH, FOS, TGFBI, ECM1, STC2, MYL9, OLFML3, IGHD, RORA, CAPG,
COL8A2, THBS4, TMBIM1, CCR7, COMP, FGFR2, NDRG1, IGHM, EGR1, CD9, IGFBP3, H1-2, TFPI2, LCP1, CEACAM7, COL6A1, TPSB2, SLC2A3, PLEK2, ITM2C, HMOX1, MLLT11, CDH3, UCP2, APOD

Down-regulated or lower (77):
CD164 MAP7 MKI67 ASPM AMD1 SCARB2 C2CD5 TASOR SORL1 DHX9 LRIG1 HOXA5 FLRT2 CPD MACF1 MTUS1 SEH1L STOM ADAM10 HACD3 MYC LPGAT1 TOP2A IARS2 DSG2
NFIB ATMIN NEK7 DUSP6 PDLIM5 KIF14 GCH1 PUM2 XPO1 PRKDC ADGRG6 NRIP1 OAT IMPA2 TMX1 ATP2C1 CENPF LBR WEE1 CEP350 HS2ST1 ZDHHC6 AGPAT5 RUVBL1 CPNE3
SYPL1 RANBP2 MRTFB TYMS LAPTM4B ME2 ATP6V1A ABHD2 SLC39A8 TMX4 DDX3X FAM120A DAPK1 CSE1L MYH10 PDS5A CAB39 ARHGEF12 CYFIP2 ASCC3 IFRD2 SKAP2 REV3L YME1L1 WASHC4
UBE3C SVIL
